GSE235701,GSE261434 2 V 3 ENASIDENIB HUMAN (part 1 of 2)
Homo sapiens, Enrichr library RummaGEO DrugPerturbations 2025

Study: GSE235701, GSE261434
Set type: genes differentially expressed after treatment with a drug or compound
Resource: https://rummageo.com/

Up-regulated or higher (1809):
PRKAR1B, NANS, ZNF24, ABITRAM, PARP10, XRCC5, SQOR, RIBC2, PDSS2, CPT1A, MYBL1, PHF23, FOXG1, THEM6, PRKAR1A, MAD2L2, TPMT, CDR2L, ADAMTS1, RPH3AL, LIPG, SPECC1, H3-7, NIFK, ZFPM2,
APEX1, RELL1, TEAD1, PKDCC, MEGF9, POFUT2, GALNT17, TRIM47, FAM131A, FAHD2A, WNT5B, CALHM5, RNF167, GK5, XBP1, DDOST, NEK9, RPS6KA2, RPP25, SLC3A2, SERINC3, TGM2, MT2A, SAT2, YIPF4,
MAEA, IPO7, TPD52L2, BCL2L2, HCN2, RAB2A, ZNF512, NUP85, PLA2G4A, SMYD5, RBFOX2, PRIM2, ABLIM2, P2RX5, SRPRB, NEDD8, MRPL30, HSP90AA1, UFM1, NXPH4, ADA, TRAPPC1, AK3, RPS4Y1, SP5,
FKBP3, CBY1, COG1, VCPIP1, SPRYD3, GALNT1, CAMK1D, TRAF6, HAS2, PLAC1, MT1E, SEMA3A, DPYSL4, MAX, PPP1R3B, NDUFA10, FAM107B, ZFYVE26, NLRP1, PCDH15, DPF3, SLC9A9, COL6A2, SF3A3, GLOD4,
ARSG, GSTM1, SLC66A3, SPAG7, GALNS, SPTBN1, HJURP, C14orf119, UMPS, H2AC6, PLAT, KLHDC2, QSOX2, PCDH9, ZBTB38, CYP20A1, CPZ, ARHGEF40, PDZD2, NHLRC1, ATP6V1E1, GPRC5B, PCDHGA1, RWDD2B, NXN,
RXRA, DESI2, TOM1L2, COL6A1, CTSA, SMURF2, RNF150, METAP2, XYLT2, SORBS2, HOXB8, FABP5, COL12A1, LYPD1, MYC, SGPP1, LRPAP1, DOCK6, ARMCX2, TVP23B, CYB561, ANKRD13A, DAB2, ALDH16A1, RPL3,
PRRX1, LDLRAP1, EPB41L2, RPL7L1, APOLD1, SYNE3, KIAA0753, ADAM12, SEC61B, CXCL8, RPIA, DDAH2, PIP4P1, MRM3, POLR2H, ZFP36L2, TMIE, FZD6, AHCY, SCRIB, DRAM1, STMN3, ITPK1, TMED1, ABR,
TARS1, GRAMD1C, AMACR, DDX3Y, SMYD4, EIF3M, IRF2, TSPAN5, CFL2, ATP11B, TMEM11, SHPK, CAP1, ITGA7, TOP1MT, TP53I11, TM9SF2, YPEL5, ZSWIM7, CCT5, TRAPPC3, NAP1L5, PAQR7, ATP11C, PLEKHO1,
PCOLCE, RTEL1, DGKI, UBE2V2, LAPTM4A, U2SURP, MARCKSL1, DCAKD, SBNO2, NACC2, RTL8C, GPR85, RGMB, HECTD1, SLC7A1, ALPL, PRDX2, FXR2, NPDC1, WIPI1, MAP7D3, RAB34, WWC1, TBX2, FBXL12,
HASPIN, PKN1, SZRD1, NEURL4, UBR7, METTL16, PRPF8, AZIN1, USP20, CARS2, KRI1, AMZ2, ROCK1, BAMBI, NXF3, CXCL16, SIGIRR, AIFM1, MAPKAP1, RAD23A, TPGS2, GADD45A, SLC25A32, ADAMTS7, TSLIG3A,
MICOS10-NBL1, ATG2B, RPL11, TMEM225B, GNB1L, UBB, HAND2, DNASE2, RPL7, NEFL, DHRS7, LSM10, PICALM, C1GALT1C1, STAG2, MYO10, SEC61A1, CNBP, SAMD10, RAD21, PTRH2, KHK, STK32C, DUS3L, MRPL52,
DCAF7, YWHAQ, LHX9, MOXD1, LAMP1, WDHD1, TTC19, UXS1, PPFIA2, ZBTB4, SLC2A12, FLII, CACNA1C, ZFY, ABCF3, MANEAL, DPP3, SNX6, NEXN, TXNDC5, EMC1, IHO1, RNASEH1, NIPAL2, MAP2K3,
NES, COL1A2, MAPK1, NAGA, CDC42EP4, TNFRSF14, SLC26A4, TATDN1, CNTROB, FOSL2, MRPL58, ELMOD1, CLEC12B, MCM5, PTGER2, CCDC88A, MID2, COQ4, TGFB3, TMEM52, ACE, SPOPL, ZNF714, ZZEF1, TIMM22,
CORO1C, ESM1, IDH2, TMEFF2, TMEM178B, ARHGAP17, WLS, LRRC14, TCEAL4, CGGBP1, APOBEC3B, AK4, DHX33, RCBTB1, LRRK2, SETD7, KCTD2, CATSPERT, SLC44A2, HTRA2, STK17B, SRGN, BID, CCL3, PLXNB2,
FAT4, METTL1, TRMU, CDH2, GUCY1B1, PLTP, SPAG1, CAPRIN1, PRX, CD44, CDKN3, NUP98, TMEM64, EVA1A, RPS27L, COMMD6, TSEN54, OXA1L, DNMT1, RAB36, CDH18, METTL2A, SIPA1L1, SNX25, NIPSNAP1,
THOP1, ADAMTS5, YTHDF2, SELENON, TRMO, ERO1A, LAMA5, RNASEK, CABIN1, ELP5, PELI1, MOSPD1, EIF2B4, MIPEP, SH3GLB2, STRADA, BUB3, CTDNEP1, PRMT5, PDE4A, BRD1, RIOX1, GRB2, FBXO34, KIFBP,
HEATR5A, ITGA4, GAMT, PSG5, MYO9B, UNC5B, RNASET2, PRSS12, ARF6, NPHP4, LIMS2, GNG12, DAPK3, PELI2, ETS2, RPL26, HLA-B, LHPP, ATP6V1D, KANK2, PTK2, ERN1, BSG, SEC24D, PPP1R16A,
CCNB2, FOXE1, HSPA5, PPP4R4, MED6, CKAP2L, RANGRF, DNAJB4, LDHA, HEATR6, PFAS, KCNK15, TMEM161A, SRR, TOR1A, STEAP1B, CALU, SDCBP, TIMP2, ZNF804A, NPRL3, PYDC1, RPL22, RTRAF, AAMP,
ANKRD44, PCDH7, FXR1, SCCPDH, TRABD2A, RABGGTA, GLUL, TLE3, ACTL6A, MAGEF1, DNAI3, PPM1D, CTNS, HS1BP3, PCDHB8, AKAP10, CD151, TRIT1, UNC45A, BHLHA9, KLF12, FAAP20, SYT7, ADGRL4, SLIT2,
GGT1, MAP2K4, FERMT1, RALGDS, IL32, EFS, PGLS, PABPN1, UPF3B, ERFE, MPDU1, FOCAD, ALKBH5, ARHGAP44, CEBPG, GMPR, UAP1, ALDH3A2, TM9SF1, ABCA8, GPSM1, GCDH, SH2D4A, KDELR3, CHST3,
DARS1, TOLLIP, ADAMTSL1, UBE2L6, RBBP8, GTF3C5, NFIA, DGKZ, SLC39A13, TNNT1, GNPNAT1, PSMC3, CTHRC1, MLPH, QTRT1, CHST10, TRPC4, AGMO, MCUB, HDAC1, AP3M2, AKR1A1, BCORL1, CHERP, C4orf46,
RNF149, PPM1H, CDK14, DIPK1A, COBLL1, SMG6, UBE2C, DIAPH3, AKR7A2, DNTTIP1, SCN3A, RAB8A, AP1M1, HDLBP, CSNK1E, WASHC5, TIMM9, HMGB3, ADAM19, AK1, SIPA1, NHERF1, ZNF286A, POLDIP3, DDX39A,
NMNAT1, LGALS1, TMEM50A, POLG2, CLTC, BCAT1, DNPEP, ARPC1B, MCM4, CIRBP, RC3H2, SLC25A19, MRI1, ZSWIM2, PBX3, ARFGAP3, DERL2, PLP1, HMG20B, SLC8A1, MAF1, STRN3, TNFRSF1B, PLOD2, HSD17B12,
CLDN1, BTBD7, RABEP1, HSPA4L, CA12, THOC2, FOXO3, IFITM2, SMCR8, TCP11L1, RHOBTB1, H1-0, RPS8, IFI44L, TTLL6, WDR75, MTCH2, TCEANC2, TAF1B, CALD1, PLS3, UGDH, SNW1, FLCN, NTMT1,
APPBP2, SULT1B1, KREMEN2, KPNA2, CKB, PBXIP1, ERP44, CPT1C, CHCHD6, SMPD1, CDH24, MED27, GLMN, PRKCSH, GNA11, SUMO2, LTBP4, VCF1, BRD3OS, DLC1, BDKRB2, PKN2, DHX40, FAM114A1, TPX2,
ADGRE5, EN1, SCAMP4, MYPN, PDHX, ACTR2, HEG1, PTGFR, ANKRD34A, CRIP2, ASL, PYGL, ATP5PD, SLC7A5, DDR2, PDE1C, PLPP7, ARMC7, SLC2A8, TTC5, LYPD6, CREB5, OXR1, CACTIN, LY6E,
ACTR3, PYURF, SCO1, ZEB2, KIF18A, CDK15, MIS12, GJA1, MAN1B1, HNRNPC, STAP2, PTPRS, CAMKK1, GNA13, PMM1, TOX, MDFIC, LDLRAD3, NFATC4, PPT2, NOTUM, AREG, IGFBP3, NAP1L4, RABGEF1,
SLC9D1, ROBO1, GEMIN2, FASN, ALG12, DDHD1, ANGPT1, ATP6V1C1, APOBEC3C, FUT4, SYNGAP1, RBMY1D, TRABD, TEX2, OR51B5, MRPL15, NSMAF, STX5, CEMIP, TRUB2, GSAP, WASHC2C, TES, TMEM70, ELOVL2,
HELZ, CPNE7, RTCB, GRIK5, MID1IP1, TRIM16, DVL2, MYEF2, DCAF5, LMNB2, SLIT3, NANOS3, RCC1, EVC, TUBB4B, TANC2, SEPTIN6, FGF13, PUM2, KDELR2, LLGL1, ZFHX2, CXCL2, COX10, ANLN,
PALM3, CAMK2D, SYF2, TTC39C, ATPAF1, KIF1C, SH3RF3, BSDC1, ERCC3, EIF4A1, POLR3G, STK26, PTPRQ, PSMC5, CERCAM, LDHB, GCNT2, PRDM8, LHFPL2, SCFD1, FCF1, SKI, TMEM245, ANKRD29, ZC3H14,
NOSIP, PSMB6, TUBA4A, PIGY, PELP1, MRPL17, HOMER3, TRAM2, APBB1, LRCH3, B9D1, MTURN, CNNM3, SDC4, NRXN2, ENOSF1, CMPK1, MAPK1IP1L, GTPBP3, CYB5A, PRMT3, ERCC6L2, PNKD, INTS2, PGAP2,
TRMT61A, PLCB1, SHCBP1, NAA38, XIAP, KDM1A, AARS1, SKA3, PIMREG, TAF4B, VEPH1, NBPF3, PPP1R9A, RECQL5, RAB1A, PSMB9, CDC37, FTSJ3, PNMA1, MRPL4, MACIR, TPM2, MARCHF2, DHRS4, MYCT1,
HLA-C, SEMA3D, C11orf58, FDX2, DPP9, YWHAE, MED10, MMP12, CNKSR3, SPOCD1, EIF3G, TMEM94, CITED4, NKAP, LIF, CRMP1, POLR1G, PALMD, MBNL1, TERF2IP, CCDC190, ATP10D, LARP1B, NRXN3, EEF1B2,
AURKB, TAF9B, ANKFY1, LACTB, RTL5, TIMM29, HSPA12A, LRRFIP2, ATL3, CASKIN2, UBXN7, FBXO3, MINK1, ATP8B1, IFI16, DAZAP2, RNASE7, KCTD20, RND3, F8A3, ZNF594, CREB3L2, ALDH1L1, DTD2, GBE1,
EHBP1, TLCD3A, PTDSS2, MAP2K7, STK11IP, TRANK1, PPIF, PSMB5, HTRA1, RAVER1, PPIL2, DPYD, NUDT14, PRPF4, P4HA3, ABCA1, EEF1D, COLGALT1, RDH11, PRKCA, SERTAD2, KIAA0586, EXT2, MRPL13, MICOS10,
MEF2C, ANK3, PDLIM4, DPYSL3, ARC, NCBP3, RFC5, CCDC47, DENND5A, SLC16A9, DSEL, LIMA1, ZMYND15, STAMBP, HLA-A, PGRMC1, FMN1, HECW2, ADAMTS6, MATN2, RNASEH2A, CD320, ZBTB46, HMCN1, API5,
MARVELD2, MAMDC2, CLUH, GAS1, HYLS1, HTATIP2, TMEM87A, PCDHGB4, SOS1, AKIP1, NHEJ1, CYB5D2, PPM1A, KCNS3, FAM3A, DDX10, COPS3, NCBP2, PSMC6, PUF60, PGM2, FIP1L1, PAAF1, TGOLN2, TVP23C-CDRT4,
CHD3, PSME1, CDCA8, WARS1, LPAR1, SLC35E4, PDE7B, COPB2, BDH1, UTY, SNIP1, LMO7, SLFN11, SMIM14, C14orf132, SLC46A1, PCDH18, ZSWIM5, LGALS8, NUP88, SIPA1L3, MECOM, CHMP2B, METRNL, MIF4GD,
NAV2, HNRNPA1, JPT1, P3H1, DNER, ABCA3, PLSCR3, MDGA1, CDC5L, GASK1B, STARD7, RBM23, SNTB1, NUCB2, USP9Y, HSPB6, HPS5, NALCN, RPF1, CCT7, DCLK2, SLITRK6, NLGN2, MED13, ZMAT3,
WDR89, SYTL2, INPP4B, EPHA5, CEP128, SEMA3C, CHRNB1, MPZL1, PLPPR2, NR2C2AP, SAMD11, EVI2A, SLC4A7, MSL3B, SUSD6, FRMD4A, FKBP10, CDV3, EDF1, LDB2, TBL1XR1, GLMP, RPL38, PHLDB2, IL27RA,
PLCXD1, SLC35D1, BTBD6, FARSB, GATA2, TMED8, VKORC1L1, PDCD1LG2, CHCHD10, ZDHHC9, GUSB, KHDRBS3, CNPPD1, PLCL1, UTP14A, GATA6, PEX5L, ZNF280C, SEC14L3, ARMCX3, NOAZFP, GABRB1, POLR1A, ZFHX4, PDIA6,
CCDC34, HELZ2, SFTPA2, WDFY1, CHURC1, COL3A1, CD274, KIF20B, NLGN4Y, PODXL2, STARD8, AKAP8L, METTL15, PCDHB16, CTC1, RPS6KB1, DPP7, MRPL19, PRMT6, CKAP5, TPST1, ABCA10, HSPA2, MEOX2, FIBIN,
CRK, MAST3, CMKLR2, RNF139, NCLN, SCARB2, STOM, INF2, HBE1, PGM3, PSMB7, CTSZ, RFLNB, ADCY4, EIF4G2, GDF5, AFAP1, POGLUT2, MICB, RNLS, FBXO33, CIB2, BACC1, COPB1, TNFSF13,
GNAQ, ASS1, ANK2, ALPK1, HIP1, DNAJC8, TWIST1, CIBAR1, PEMT, LRRN3, TACO1, RAB32, GPR176, COMMD9, B3GNT9, RPL36, GADD45GIP1, ARRB2, PPP3CA, BRIP1, TMEM177, CDK5R2, TPM4, RAPGEF1, UBE2E2,
PLAGL1, NDUFS1, SEPTIN11, CAMTA2, TTYH2, KIF13A, FOXP2, NACA, TNFRSF19, NOP9, GDF15, FARP2, TLK2, SPTLC2, NFKBIA, ADORA2B, SNAPC2, HILPDA, F8A2, GAS6, PCBD1, TBC1D2B, IPO5, NUP160, RBM18,
DAB2IP, BTG1, TIPARP, TINF2, RIPK2, RHOF, PRRC1, MAP3K3, STX12, KLF11, SRD5A1, CEBPZOS, APLP2, ARLN, PAPSS2, CCT4, PWWP2B, RETREG2, SYNPO2, MOCOS, CEP350, AK2, NIF3L1, RABL3, FSTL1,
TPGS1, QNG1, CDH6, SQSTM1, TOX4, TMEM51, EAPP, EML1, TIPE1, YARS1, PXMP2, EPS15L1, QTMAN, PCDHGA3, POLR1B, NFKB2, RPS6KA5, WDR1, TAX1BP3, TOMM34, STK4, ACSL1, VTI1B, NDUFA13, VDAC3,
UBE2A, BPGM, BCL7A, PREPL, RIOK3, RDH14, TNFAIP2, CITED2, EIF5A2, CBX6, CRABP2, RRAD, BTC, GEMIN4, CFB, OSBPL1A, FNDC3B, TOR1B, CGREF1, B4GALT1, IMPACT, OLFML2A, CADM2, MTHFD1, HACL2,
EFHD2, DDRGK1, ALDH1B1, BCS1L, NRBP1, NTNG2, MRPS7, MYDGF, TUB, SPOCK1, NID2, SLC35E1, EGFL7, KDM5D, PLAUR, ITGBL1, STAT6, RPS15, ARHGAP32, IFI6, CNTN1, MYBBP1A, GOLGA8B, KDM6B, RCN1,
TSR1, LY6K, MFAP2, PTX3, MIS18BP1, GNPTAB, NCAPH2, FAM177A1, GRSF1, SSR3, DIO2, AP1S3, TMTC1, JAK1, CDC20, PCK2, ADPRM, SLC38A12, KIF2C, TOM1, EXT1, PCYT1A, TSPO, SETX, RAP2C,
DPH1, HNRNPH1, ARHGAP29, NOL11, CNRIP1, LIAT1, PNPLA2, NDUFA6, ANTXR2, GRB10, WRAP53, GNAI1, MEGF6, MIEF2, SNRPA1, ATG14, MYO1D, BCAS4, FGD4, PAFAH1B1, FBXL13, EFNB2, ZDHHC18, USP39, SLC25A11,
ATF6B, TSG101, FMN2, MRC2, GOLIM4, CASTOR2, MFHAS1, DHRS7B, MED11, LRIF1, NAV3, CARS1, CDC45, ARNT2, TTC28, VPS53, LOXL1, DMBX1, RNF31, MPP7, D2HGDH, STK40, YTHDF3, TTL, MFSD1,
DERL1, RBPJ, GABARAP, PNN, APBA3, BORCS6, PSEN1, TCF19, SS18, LPCAT2, NDC1, BNIP3L, PCDHGA12, POLR2D, RGS9BP, PDE3A, TIMCC, XRCC6, FOXC2, PLAU, HSPD1, GMPPA, EMC6, DZIP1, COL18A1,
MED8, GARRE1, MYOCD, LRP11, BIRC3, TGFBR3, SND1, C19orf44, WASF3, FARP1, SLC25A4, UBE2G1, SARM1, SURF4, SNU13, FUCA2, SNRPD2, TMEM214, PAX3, DRG2, TAF10, NAGK, TMED10, SRSF1, RNF227,
MCOLN1, SELENBP1, LAPTM4B, PPP4R2, RUNX3, RCN3, SUN2, NSD1, TRAK2, C1QBP, SACK1D, MAB21L2, TMEM144, RORA, ZER1, LIMD1, NRIP1, ZNF362, ABCA5, CAMK1, ENY2, ADI1, HS3ST3A1, RCBTB2, CHID1,
PCDH10, FERMT2, HPRT1, AIM2, TUSC1, FJX1, DNAL1, SHQ1, PPY, CHD8, COPS8, GNS, STARD13, PITPNC1, SYDE1, IKZF2, ATP2C1, WRNIP1, SRP54, SCUBE3, OPTN, SEC14L2, RAB2B, ZBTB33, INPP5K,
PSMA1, PLA2G4C, C3orf38, TYW1, TPST2, FGF11, RPE, SAV1, GLB1, MOGS, PITHD1, TOR1AIP1, EYA3, OAT, SENP3, ABI3BP, GALNT18, FRMD6, CYB5D1, KIRREL3, MMP24OS, ARPC4-TTLL3, S100A13, CPED1, CBX7,
PNO1, SCO2, TRIM59, PGK1, THOC5, FUOM, CELSR1, JUP, WDR43, SHFL, HLTF, PITPNA, GALC, DLGAP5, ACADVL, EMC2, IFT57, CDCA7L, ATG13, IER2, H1-2, USP53, MAP3K7CL, WDR81, KCNIP3,
TBC1D8B, STX8, IGF2BP1, DCN, UTP23, EVL, ZNF280D, GTPBP1, NAT14, AHR, CRTAC1, S1PR1, PITX2, PSMC1, MSH6, MRPL41, CXCL12, THAP3, CBFB, CKAP2, PCOLCE2, SEC23A, DHPS, CHURC1-FNTB, SLC39A6,
KIAA0513, PKIA, YIPF2, NFKBIE, RAB6B, TRPS1, PRR16, ARMC6, VTA1, RAB3GAP1, FAM124A, PLOD1, TMEM237, CD68, ZHX2, CRCP, CLCN7, PSME2, ARSA, TFPI2, CPNE8, SHISAL1, LOX, LAMP2, MFSD12,
EPOR, SH3PXD2A, CD82, TEDC1, ALG2, USP22, NUBPL, PTPMT1, SLC4A4, SEC62, POLE3, FGF5, FBN1, MBD4, TMEM259, MBOAT2, ABCA2, MAP4K5, TTC27, IMPDH1, ZNF232, ADIRF, PDIA5, CCT3, SELENOM,
ADM, SMARCD2, KEAP1, EIF2S2, EPHB3, EIF3H, PXDN, CARD9, COPG1, PPM1E, TMEM256, DHDDS, EIF2S1, STEEP1, FHL2, DTNA, GREB1L, MYO1E, TTPAL, PTP4A2, MARCKS, ZNF593, VEGFC, HDAC10, ARTN,
PTGES2, HFE, STXBP6, TMEM250, IRAK2, ULK1, CEP85, GMNN, B2M, VWA5A, AGA, HOXB9, MOGAT2, USP32, SUPT16H, CBLIF, KCNG1, GATAD2A, EIF3D, DCAF15, TRAF1, EPS8L2, P3H2, CD59, SSX2IP,
TDRKH, TIMM44, RPL15, ASB1, TMEM248, USP13, WDR12, NKRF, DLST, TXNDC17, ANXA2, ADGRA3, CALR, VGLL4, CC2D2A, MAGT1, LRSAM1, SPDL1, MVB12B, NADK, NUP35, ALG6, R3HDM4, MAP2K2, LGALSL,
FBXW2, KLHL21, DNAJC22, CCND1, EIF5AL1, DNM2, PSMB8, COPE, PRPS1L1, IMMT, GDAP1, GNL2, PLIN3, FERMT3, TUBD1, NDEL1, HLX, NFIB, DCAF4, PRKG1, TXNIP, MNAT1, WDR83OS, CPNE3, NRTN,
SBDS, ZNF654, NQO2, GET3, OSGEP, RRM2, SNX9, PDLIM5, TRIO, KITLG, NIPAL3, KPNA4, SOAT1, SOD2, FZD1, LGMN, ACTN1, RBM38, HS3ST3B1, PSMD5, RABEPK, LUM, PDZRN3, HNMT, LSM7
